# PIP4K2B

Organism: Homo sapiens
Source: Enrichr library LINCS L1000 CRISPR KO Consensus Sigs
Set type: genes differentially expressed after knockdown, knockout, mutation or overexpression of the named gene
Resource: https://maayanlab.cloud/sigcom-lincs/#/Download

Up-regulated or higher (248):
IFITM3, GPNMB, DMAC2L, EMP1, FAR2, PRELP, COL9A3, TMT1A, TRIM29, HNRNPL, IL1RN, DSC1, HSD17B2, ESD, SPARC, GRIA2, EIF1AY, SLC12A2, AK1, PI3, COPZ2, BHLHE41, FIS1, MAB21L2, TGFBI,
MT1H, PUF60, IRF6, KRT6A, GDPD5, APOD, XBP1, TUBB4B, KLF9, MX1, NINJ1, CHPT1, IFITM1, PLP1, CBR3, CARMIL1, AKR1B10, MT1F, LGALS4, ADH1C, SNCA, GPI, ASPN, CD44, PTTG1,
S100A14, MFAP5, CSNK2A1, CDKN2C, GOLT1B, COL6A1, KLK5, BBOX1, CALML5, TNC, CCN5, ANPEP, SPRR1B, RABAC1, MT1X, HSPA1A, METRN, SFN, GREM1, C1R, CCNA2, CCN2, FCMR, CFB, PCNA,
PCK1, SLC43A3, TMEM45A, SYNCRIP, FGFBP1, IFI6, MFGE8, PDLIM4, CLEC3B, CHI3L1, MGP, TLE1, BCL3, MBD2, AK4, PDCD4, TLK2, DDRGK1, HTRA1, SELENBP1, HMGA1, GPSM2, DIPK1A, KRT6B, MT1G,
RFTN1, PTPRZ1, ECM1, S100A2, CAVIN3, MMP3, CYFIP2, DCUN1D4, ACKR3, CXCL12, PCBP1, INSM1, PMP22, OPHN1, IFITM2, SSBP2, RBP4, ELN, S100A9, ADAMTS5, XPNPEP1, TIMP3, MT1HL1, SLPI, RRS1,
GAS6, RSAD2, NFKBIE, HES1, KYNU, HLA-DRA, S100B, CYP1B1, CYP27A1, FAP, S100A7, GPM6B, CA12, MCOLN1, RPS4Y1, ZIC1, MIA, AZGP1, ZNF706, MT2A, SERPINB2, CRABP2, SMAD1, HSPA6, RAB4A,
ADIPOQ, ASS1, AHNAK2, ATP5F1D, NREP, C1S, FH, TUBB, AMDHD2, ZMIZ1, IFI44L, PLIN2, GBE1, BAG3, PLK1, ZHX2, EFEMP1, LCN2, S100A8, ETFB, FBLN2, AKR1C1, CRYAB, SFRP1, TUBB3,
NETO2, FABP4, DHRS3, ALDH1A3, MAFB, GPER1, CCDC85B, IFRD2, OLFM4, TNFAIP8, OXA1L, POLR2I, THOC7, CRIP2, POLR2E, CDKN1B, TM4SF1, THBS1, DSG1, CRABP1, PLA2G2A, GPA33, SLAMF7, ATP6V0E2, HSPB1,
SORBS1, SCRG1, KANK1, FABP1, RTL8C, CAPNS1, CASP2, CYTL1, SRPX, KRT14, TUBB2A, NNMT, PDLIM2, KRT16, KDM5D, LSP1, CENPF, LGALS3, CXCL1, TNIP1, PTPRCAP, ADH1B, PLIN1, TMEM59, KLK7,
LPL, ARG1, KRT1, PLBD1, CLU, PERP, AUTS2, PLK2, DSP, KRT5, SERPINE2, BGN, BST2, CSTA, FZD6, DDX3Y, MT1E, SQOR, AKR1C2, INHBA, ILK, SERPINB5, TBCB

Down-regulated or lower (248):
ABAT, ABCA5, ABCC3, ABCC4, ACACA, ACAD8, ACLY, ACTA1, ACTN2, ADGRE2, AGR2, AMIGO2, ANKMY2, ANXA10, APPBP2, ARG2, ATP2A2, BEX1, BRCA1, CADM1, CALCB, CANT1, CANX, CAPN3, CBR4,
CBX1, CCDC47, CCK, CDK5RAP3, CENPX, CHN1, CHP1, CKM, CLEC11A, COL1A2, COPZ1, CPD, CPM, CSRP3, CST1, CTNNAL1, CUEDC1, CX3CR1, CXCL9, CYB561, CYBC1, CYP26B1, DDIT3, DDX42, DEPTOR,
DHRS2, DHX40, DIRAS3, DLK1, DMBT1, DRC9, DUS1L, DUSP6, DYNC1I1, ENC1, ENPP2, ENTPD3, EPHA4, ERBIN, EXOC7, EZR, FADS1, FAM169A, FASTKD3, FBXO11, FGG, FHOD3, FTH1, FUBP1, FUCA1,
GALNT11, GALNT7, GGT1, GGTLC1, GMFG, GPD1L, GREB1, GSTM3, GZMA, GZMK, HACD3, HAT1, HERC2, HGD, HIC2, HNMT, HNRNPA3, HOMER1, HOXB6, HOXC6, HS2ST1, HS3ST1, HSDL2, HYOU1, IDH1,
IGF2BP3, IGFBP4, INHBB, ITPR1, KDM6B, KLHL41, KRT19, LARP4, LARP6, LDB3, LEF1, LMO2, LPCAT1, LRPPRC, LRRC59, MAGEA3, MAGEA6, MAN1A2, MAP2K6, MB, MCCC2, MCM3, MDK, MERTK, MSMB,
MSX1, MTMR4, MTRR, MXRA7, MYBPC1, MYBPC2, MYH2, MYL1, MYL2, MYO10, MYOT, MYRF, NAAA, NDNF, NEFH, NFE2, NINL, NKX2-2, NLRP2, NME1, NPEPPS, NPLOC4, NPY, NRGN, NUP107,
NUP43, NUP85, OLFM1, OPA1, OSMR, OTUD3, P4HB, PADI3, PAFAH1B1, PCCA, PCDH17, PCF11, PCGF2, PCLO, PCTP, PDGFC, PEG3, PIP4K2A, PIP4K2B, PLAAT3, PLAAT4, PLEKHM1, PLPP2, PLPPR1, PPM1H,
PPP1R2, PRAME, PRKCA, PSMB3, PUDP, RAB40B, RAD51C, RADX, RHOB, RHOBTB3, RNF41, RNMT, RPA3, RRM2, RTN2, RXYLT1, SAXO6, SCUBE2, SEC14L1, SERINC5, SERPINA1, SFTPA2, SFTPB, SFTPC, SKP2,
SLC15A2, SLC16A5, SLC25A36, SLC35B1, SLC38A10, SLC39A6, SMC1A, SNX1, SNX11, SPINK1, SPINT2, SRC, STAR, STEAP1, STS, STXBP2, SUB1, SUCO, SYNRG, TANC2, TARDBP, TBC1D9, TCIM, TFF1, TGM2,
TK1, TMED5, TMEM41B, TNNC1, TNNC2, TNNT1, TOM1L1, TOX3, TRPM4, TSPAN13, TSPAN8, TSPYL5, TTC19, TTN, UBE2Z, UPK1B, USO1, USP13, VLDLR, WASF1, WDR45B, WSB1, ZFYVE16
